Organism: Mus musculus
Source: KEA3, kinase perturbations GEO library
Content: genes that change after a single kinase is perturbed (GEO study)

Genes (409):
1700048O20Rik, 2610008E11Rik, Pclaf, Armh4, 4930486L24Rik, Shtn1, 9930111J21Rik2, Abcg2, Abhd2, Acp3, Acta2, Adamts1, Adamts5, Adgre5, Adgrf5, Adgrg2, Adgrg6, Adgrl2, Aif1l, Ak3, Akap12, Akap5, Akr1c12, Aldh1a1, Aldh1a3,
Alkbh3, Amot, Ankrd1, Ano3, Ap5m1, Arg1, Arhgap28, Arhgap29, Arhgap42, Armcx3, Atp11a, Atp1b1, Atp7a, AU018091, B430203G13Rik, B930095G15Rik, BC016579, BC067074, Bex1, Bex4, Bgn, Bicc1, Birc3, Bspry, Calr4,
Capn7, Ccdc125, Ccdc149, Ccdc25, Ccdc66, Ccdc68, Ccdc80, Ccl5, Ccn1, Ccn2, Ccng2, Cd55, Cdc42ep3, Cdc50b, Cdh1, Cdh10, Cds1, Ceacam1, Cep70, Cgn, Chic1, CLCA4, Cldn1, Cldn4, Cldn6,
Cldn7, Clic6, Clu, Cmah, Cmbl, Cnn1, Cpap, Cpeb4, Cpm, Cpq, Crabp2, Creb3, Crip1, Csf1, Csrp1, Ctla2a, Ctla2b, Ctr9, Cxcl13, Cxcl15, Cyba, Cyp2b10, Cytip, Daam1, Dcdc2a,
Dcn, Ddah1, Ddhd1, Ddx3y, Decr1, Dnajb4, Dpysl3, Dram2, Dsc2, Dtna, Dusp1, Dusp22, Edn1, Efemp1, Egfr, Eif2ak3, Eif2s3y, Enpp4, Enpp5, Epb41l3, Erc2, Erdr1x, Esyt1, F3, Fam111a,
Farp1, Fermt2, Fgf13, Fhl1, Flnc, Fmo2, Fn1, Fyn, Fzd3, Gabrp, Gadd45b, Gatm, Gca, Gch1, Gcnt1, Gdpd3, Gipc2, Gjb2, Gkap1, Gm10340, Gm10409, Gm2237, Gm3002, Gm3020, Gm3173,
Gm3264, Gm3373, Gm3500, Gm3636, Gm3667, Gm3696, Gm3739, Eif1ad6, Gm4787, Gm5431, Gm5458, Gm5796, Nedd4, Gm9927, Gmfg, Golm2, Bhlhb9, Gprc5c, Gpx3, Grb14, Gspt2, Gstm2, Gulp1, Gyg1, Hdx,
Herc3, Hexa, Hmbox1, Hmgcll1, Hoxd10, Hsd11b1, Hsd17b11, Hsdl2, Hspb2, Ifi44, Ifih1, Igf2r, Igfbp2, Igsf5, Il15, Il18r1, Il1r1, Il1rl1, Il1rl2, Ildr1, Irgm1, Itgb8, Itsn2, Ivl, Jun,
Kap, Kat2b, Kcnj13, Kctd9, Kdm5d, Krt15, Krt18, Krt19, Krt4, Krt8, Lats2, Lce1h, Lcn2, Lcp1, Ldhb, Lmo7, Lox, Lpp, Lrrtm2, Magi3, Mal2, Mamdc2, Map3k7cl, Marveld2, Mbnl2,
Mcam, Mccc1, Mgat4a, Mgst1, Mia, Mia2, Mir103-2, Mir181b-2, Mir28a, Mir29c, Mir32, Mme, Mmp12, Mmp15, Mpped2, Msln, Mtfr1l, Mtus1, Myh10, Myl9, Myo5c, Myo6, Nbea, Ndn, Nectin2,
Nectin3, Nedd4l, Nes, Nexn, Ngf, Niban1, Nmi, Nox4, Npnt, Nppb, Npr3, Nrp1, Npn2, Nucb2, Nudt11, Nupr1, Oasl2, Ocln, Or4f47, Or2y7, Olr1, Osbpl9, Pakap, Pappa, Papss2,
Pcbd1, Pcdh19, Pde3b, Pde5a, Pdgfc, Pdgfd, Pdlim7, Pfn2, Pgm3, Phyh, Pik3cb, Pik3r3, Pkp2, Plaat3, Plekhh2, Plekhs1, Plxdc2, Pm20d1, Pmp22, Pon3, Postn, Ppfibp2, Ppp1r9a, Prkaa2, Prkci,
Prss23, Prxl2b, Psmb8, Ptbp2, Ptgr1, Ptgr2, Ptprd, Ptprj, Pvr, Rab11fip1, Ralgapa2, Ranbp17, Rarb, Rassf9, Rbm47, Rbp1, Renbp, Rgs4, Rgs5, Rhoc, Rhou, Rigi, Rims2, Rnf128, Rragd,
Rras, Rtp4, S100g, Scel, Scnn1a, Sdcbp2, Sec23a, Selenop, Sema6a, Serinc5, Serpinb9b, Sesn3, Sh2d4a, Six1, Slc15a2, Slc16a4, Slc16a7, Slc28a3, Slc38a1, Slc43a3, Slc44a3, Slc4a4, Slc6a14, Slco2a1, Smagp,
Smpdl3a, Snora31, Snora5c, Socs2, Sorbs2, Sox11, Spa17, Spata6, Spint1, Spp1, Sprr1a, Sptlc3, Sting1, Stk17b, Suox, Syce2, Sytl2, Taf9b, Tagln, Tceal1, Tcn2, Tec, Tent5a, Tfpi, Tgm1,
Tgtp1, Timp1, Timp3, Tmem71, Tmprss2, Tmsb15l, Tnik, Tpd52, Trp53bp2, Trp53inp1, Trps1, Tspan1, Tspan13, Tspan6, Tspan8, Tubb2b, Tuft1, Uba5, Ubd, Uggt2, Unc13b, Upk1b, Usp53, Uty, Vav3,
Vcam1, Vgll3, Vwa8, Wfdc2, Wnk3, Zbtb10, Zbtb20, Zfp949, Zmym5

Set: SRC OVEREXPRESSION MOUSE GSE37428 SAMPLE 2014
